Gene set: CPC006 SW620 6H-BRD-K43620258-80.0
Species: Homo sapiens
Database: Enrichr library LINCS L1000 Chem Pert
Set type: genes differentially expressed after treatment with a drug or compound
Resource: https://clue.io/

Up-regulated or higher (153):
AASS ABCF2 ACTG1 ADAM17 ADH5 ADRA1A ADRA2A AFF1 AK2 AKAP8L AMDHD2 AP1M2 AP2S1 APBA1 AQP1 ARHGAP33 ARHGAP35 ARID4B ARID5B ARL6IP1 ARPC2 ARSD ASB4 ATG9A ATP1B2
ATP6V0E1 ATXN2L AURKA BAP1 BATF BCL7C BIN1 C11orf71 C1QA CA14 CACNA1I CACNG4 CACNG5 CAPN10 CAPZA2 CARMIL1 CCDC59 CCHCR1 CCKAR CCL25 CCND2 CCR9 CD44 CDC27 CEP76
CHD8 CMAS COPS8 COPZ1 COPZ2 CPD CRBN CREB3L1 CXCR4 CYTH1 DCAF11 DDX28 DGCR11 DICER1 DPYSL3 DSG2 DTL DUSP5 DUSP6 DYRK2 DYSF EI24 EIF1AX EN1 EPS8L1
FAIM FAM149B1 FBXL12 FNBP1 FOXC2 FZD3 GABRB3 GK2 GNAQ GOLGA2 GPR22 H2BC4 H2BC8 H4C4 HEBP1 HEMK1 HIGD1B HIGD2A HLF HLTF HNF4G HOMER2 HSP90B1 IL16 IL21R
INKA2 JPT2 KATNA1 KBTBD2 KLF9 LAMB4 LAP3 LOXL3 MAP2K2 MPC2 MRPS16 MTERF3 NABP1 NOTCH1 NPHP4 NTRK2 NUP214 ODAD2 ODR4 OGFRL1 P4HA2 PAX4 PHGDH PHKB PIP4K2A
PKP3 PLCE1 PNMA2 PNP POLG2 PRCP PTK2B PTMA RAD50 RAMP2 RASL12 REEP5 SH3BP5 SIRT3 SLC5A6 TAF1A TBC1D1 TCP10L3 TM4SF1 TMEM59L TSKU UBE2C UBQLN2 UTP14A WSB1
ZNF148 ZNF329 ZNF586

Down-regulated or lower (60):
- NRF1 (nuclear respiratory factor 1)
- ISG20L2 (interferon stimulated exonuclease gene 20 like 2)
- CHD3 (chromodomain helicase DNA binding protein 3)
- DSP (desmoplakin)
- CDK16 (cyclin dependent kinase 16)
- ASMT (acetylserotonin O-methyltransferase)
- PTPN13 (protein tyrosine phosphatase non-receptor type 13)
- ADPRH (ADP-ribosylarginine hydrolase)
- CACNA1I (calcium voltage-gated channel subunit alpha1 I)
- ECPAS (Ecm29 proteasome adaptor and scaffold)
- DUSP1 (dual specificity phosphatase 1)
- ATXN7L1 (ataxin 7 like 1)
- PTK2 (protein tyrosine kinase 2)
- DDX49 (DEAD-box helicase 49)
- CALM1 (calmodulin 1)
- NTRK2 (neurotrophic receptor tyrosine kinase 2)
- ACO2 (aconitase 2)
- PPID (peptidylprolyl isomerase D)
- BMP3 (bone morphogenetic protein 3)
- GP2 (glycoprotein 2)
- ADCK2 (aarF domain containing kinase 2)
- KIF14 (kinesin family member 14)
- DNAJB1 (DnaJ heat shock protein family (Hsp40) member B1)
- CACNB1 (calcium voltage-gated channel auxiliary subunit beta 1)
- KIAA0319L (KIAA0319 like)
- COX7C (cytochrome c oxidase subunit 7C)
- ABCG1 (ATP binding cassette subfamily G member 1)
- ALDH1A3 (aldehyde dehydrogenase 1 family member A3)
- ELK4 (ETS transcription factor ELK4)
- NALF2 (NALCN channel auxiliary factor 2)
- ASF1A (anti-silencing function 1A histone chaperone)
- RUVBL1 (RuvB like AAA ATPase 1)
- SESN1 (sestrin 1)
- BCAT1 (branched chain amino acid transaminase 1)
- LSM5 (LSM5 homolog, U6 small nuclear RNA and mRNA degradation associated)
- MFNG (MFNG O-fucosylpeptide 3-beta-N-acetylglucosaminyltransferase)
- ABCF3 (ATP binding cassette subfamily F member 3)
- PAK6 (p21 (RAC1) activated kinase 6)
- GINS1 (GINS complex subunit 1)
- ITIH4 (inter-alpha-trypsin inhibitor heavy chain 4)
- OGFOD2 (2-oxoglutarate and iron dependent oxygenase domain containing 2)
- GM2A (ganglioside GM2 activator)
- DEPDC5 (DEP domain containing 5, GATOR1 subcomplex subunit)
- H2BC8 (H2B clustered histone 8)
- ARF1 (ARF GTPase 1)
- CROCC (ciliary rootlet coiled-coil, rootletin)
- CLINT1 (clathrin interactor 1)
- CPA2 (carboxypeptidase A2)
- AP3S2 (adaptor related protein complex 3 subunit sigma 2)
- ADAMTS2 (ADAM metallopeptidase with thrombospondin type 1 motif 2)
- COPB2 (coat protein complex I subunit beta 2)
- STAT5B (signal transducer and activator of transcription 5B)
- CBFA2T2 (CBFA2/RUNX1 partner transcriptional co-repressor 2)
- PFKL (phosphofructokinase, liver type)
- CHRNG (cholinergic receptor nicotinic gamma subunit)
- PPP1R17 (protein phosphatase 1 regulatory subunit 17)
- BDH1 (3-hydroxybutyrate dehydrogenase 1)
- ARHGAP35 (Rho GTPase activating protein 35)
- BUB1 (BUB1 mitotic checkpoint serine/threonine kinase)
- BABAM2 (BRISC and BRCA1 A complex member 2)
